Set: POLA2
Species: Homo sapiens
Database: Harmonizome dataset LINCS L1000 CMAP CRISPR Knockout Consensus Signatures
Description: polymerase (DNA directed), alpha 2, accessory subunit.  (NCBI Entrez Gene Database, 23649)
Link: https://ncbi.nlm.nih.gov/gene/23649
Set type: gene perturbation
Association: gene-gene associations by differential expression of gene A following perturbation of gene B
Measurement: gene expression by L1000 assay

Increased expression (250):
IFI27, IFI6, CDKN1A, MX1, ISG15, G0S2, AKR1C2, ACKR1, AKR1C1, SERPINA3, STK10, NIBAN1, FABP4, SPINK1, S100P, GNG11, CXCL8, SRPX, LGALS3BP, TSPAN13, MGLL, TGFBI, IFI44L, IFIT1, AKR1C3,
RELB, ISG20, CXCL14, PMAIP1, CST3, S100A11, BAG3, KRT23, HSPA1A, STC2, EGR1, PCDH9, AZGP1, IL6ST, HMOX1, IFIT5, MIR22HG, CXCL5, MET, FKBP11, HLA-B, GPX2, CA2, DYNLL1, TRIM22,
LEF1, GPM6B, ADM, ITGB4, OAS2, EPS8, CD36, PCDH17, PLSCR1, MT1F, SAT1, TFPI2, PARP12, TNFRSF10B, IRF9, OAS1, DIPK1A, UPP1, UCHL1, GRN, DDIT3, CHAC1, IL6, MAN2A1, PLEKHB1,
GPX3, CCL19, BBX, GNAS, CSRP2, AKR1B10, TWF1, P4HA2, HSD17B2, CNTN1, LGALS3, HMGCS2, PLS3, PPIF, PFN2, TXNIP, MSX1, STK39, TXNDC9, POLDIP2, GLRX, EFNB2, TFF3, CTSZ, SERPINB5,
SERPINA1, HSPB8, ERP44, KANK1, ELF1, HLA-F, AKAP12, GGH, HTATIP2, VWF, SP110, HLA-C, ACSL1, HECA, PLOD2, DKK1, MAP4K4, ACKR3, BTG1, UGT2B28, AGR2, HSPA2, RPS27L, LPXN, NMRK1,
CD163, MVP, APOL1, DNAJA3, QPCT, PLPP1, SLC2A10, ATP2B1, SERPINE1, ELK3, DYNLT3, TPBG, RETREG1, IRF7, LHFPL6, ASNS, CKS2, CDK17, CYBA, NRCAM, MT1M, ITIH5, ANGPTL4, LYZ, IGFBP6,
S100A10, APOLD1, IFIT3, GADD45B, MOXD1, PRAME, PHF11, WIPF1, SPOCK1, ARMCX3, CD320, RABAC1, THBS4, FXYD3, ZBTB38, CTSL, FGFR1, MAOA, IFI30, PLIN1, HEY1, QKI, RNF13, CAV2, F12,
FCGR3B, ARG1, FUCA1, PRR7, COX6A1, MT1G, VGLL4, ABCA1, SLIT2, BCAS1, KRT14, LTF, DYNC1LI2, TMEM47, IARS2, TMEM106B, ERBIN, PLAAT3, HERC6, HERC5, MT1E, TSC22D2, SPATA2L, PLVAP, TPD52L1,
EMP1, KLF10, MX2, SGK1, MT3, SKAP2, ARAP2, ATF3, VNN2, STK17A, CLDN5, IFI35, SRPX2, SLC30A1, MLLT11, IGF1R, STEAP1, ENTPD1, KLF5, RAB5A, MAPK13, TNFAIP3, IL7R, MFAP3L, NDE1,
RB1, SEC62, PHLDA1, DNAJB2, XAF1, CXCL2, ANO1, TRH, SORBS1, TIPARP, TMEM140, ENPP4, MAP3K7CL, TBC1D9, TMEM204, COL15A1, TMEM134, DSE, NAMPT, GNA11, ZNF91, PLEK2, PAX5, KCNJ2, KLF7

Decreased expression (250):
WT1, GAS1, NVL, CASP10, MSLN, MEIS1, LAPTM4B, BLTP2, MUC16, FASN, NR2F1, NUSAP1, DAPK1, GUCY2C, PAPSS2, SLC5A6, FOLR1, CHP1, NREP, GREB1, TNNT1, TSEN2, BPHL, SEPHS1, CRISP3,
SLC35E2B, SIRT3, DLK1, SRD5A1, MEIS2, HMGB2, SPON1, KIF20A, ZDHHC11, ENC1, ACTA2, PRKDC, PAXIP1, PBX3, PRKCA, PRTN3, RESF1, CCNA2, SVIL, SHISAL1, FCER1A, ADARB1, TEAD4, CYP1B1, EHMT2,
GLO1, TMPRSS4, HS2ST1, DHCR24, CITED2, RARRES1, IMPA2, AQP3, SPAG5, TPM2, TAGLN, FUS, AKR7A2, GINS1, NTS, PDLIM3, CHKB, TIA1, BIRC5, COL10A1, DCXR, TLCD3A, BBOX1, OBSL1, ZW10,
MYB, CDKN1B, NEFM, PCSK1, GALNT11, TMEM158, VANGL1, CBS, TCF21, PEG3, TFAP2C, H2AZ2, FZD5, CLEC5A, SLPI, IGLL1, MRS2, CDC42EP3, NDP, LIN28A, ALDH3A2, APEX1, CRYM, CAD, TUBGCP3,
TBC1D16, EPAS1, ENO2, SNHG14, SRR, TAF9B, NUP160, SNAP25, CRABP2, FUBP1, EMX2, LGR4, STOML2, COG7, YTHDF1, PPFIBP1, DOK5, ASS1, TYMS, KCNK5, SRSF6, LMNB2, MEX3D, POGLUT2, DZIP1,
CCNF, NCAPD2, SRSF7, DIRAS3, RPL10, CBR4, PODXL, CD1E, HNRNPA3, IL10RB, DPYD, NPTXR, DEGS1, URB1, INSIG1, SLCO4C1, SUMO3, DCK, TMEM164, FOXM1, NUDT21, RIMBP2, RNF144A, MMP12, NPIPB3,
SKP2, NUDT6, SMAD6, SF3B3, LAMP5, TM7SF2, ZNF512B, SERPINB3, ACTG2, ANKRD6, SMU1, FTO, CELSR1, YBX3, OXA1L, CALD1, NRGN, KCNN2, CCR2, PBX1, SLC47A1, FAR2, CTNND1, SLC34A2, PRUNE2,
PIEZO1, KIF15, GATA6, TSPAN4, RANBP9, CENPE, SNRPA, SLC12A1, TEX30, TFDP1, IMPDH2, RANBP1, MCM6, TTC3, TPM4, STON1, RRM2, KLHDC3, SINHCAF, OIP5, SFTPC, CDC20, FZD1, DEAF1, KCNN4,
TARBP1, ARHGAP44, PDE4B, CLIC3, VSNL1, KIF1B, ANOS1, COLEC12, NCAPD3, GTF2H4, SLC2A4RG, LDAH, LSS, SIK1, ID4, NEFH, SCNN1A, FBXW2, PRSS12, XRCC6, FDPS, BICD1, RRS1, CDKN2C, NUP205,
PTPN22, TAL1, SERBP1, TRIB2, FOXL2, PEX6, SKIC8, NCAPG2, TRIP13, DAXX, CELSR2, MUC4, PAXBP1, PRIM2, CA11, PRC1, CRIP2, PKP2, SCRIB, ITSN1, FOXK2, RIMS3, CBX5, DCUN1D4, CCN2
